Organism: Homo sapiens
Source: CM4AI KOLF21J CRISPRi Gene Perturbation Atlas, Harmonizome

Up-regulated genes (245):
ABHD5, ACE, ACSS1, AKR1B10, ALG10B, ALX3, ANGPTL3, ANKRD11, ANKRD12, ANKRD34A, ANKS4B, ANXA2R, APOBEC4, ARHGDIB, ARHGEF33, ASPHD1, ATF7IP, ATP2A2, AVP, BCO1, BFSP2, C10orf53, C10orf90, C22orf42, C3AR1,
C5orf52, CADPS2, CAMK2A, CAPZA1, CATIP, CCDC17, CCDC87, CCL15, CCP110, CD53, CD79A, CDKN2C, CEBPD, CLCA4, CLDN18, CLEC18A, CMA1, CNGB1, COL11A2, COL24A1, COL8A2, COXFA4L2, COXFA4L3, CPSF4, CPTP,
CSDC2, CSF2, CSMD3, CSNK2A3, CTNNAL1, CTSS, CXCR4, CYB561D1, DAGLA, DAW1, DEPP1, DNAI2, DNASE2B, DYNLRB2, EDN1, EID2B, EIF4G1, ELK4, ELOVL7, EPN3, ERVFRD-1, EXOC3L2, F2, FAM13C, FAM228A,
FAM43A, FBXO17, FES, FGF6, FGL1, FIBIN, FIS1, FOLR1, FOSB, FOXC1, FOXN4, FSCN2, GABRA4, GABRD, GARIN6, GFI1B, GGACT, GNAT3, GNG8, GPR162, GPR42, GPRASP1, GREP1, GSDMA, GSG1,
GSTT2, H3C4, HEPH, HNF1B, HRH2, IFITM10, IRX4, ISL1, KAZALD1, KCNA5, KCND3, KCNF1, KLHDC1, KLHDC8A, KLHL1, KLRF1, LHX3, LIMS4, LOC102723564, LRRC36, LRRN4CL, LTBP2, LYG2, LYSMD1, MARCHF2,
MARK1, MCF2L2, MEPE, MIA, MLC1, MOCS2, MPIG6B, MRPL36, MS4A8, MSC, MTMR11, MYL10, NASP, NCCRP1, NDST4, NET1, NIBAN3, NIPAL4, NLRX1, NSG2, NUPR1, NUTM2B, NWD2, NXPH4, OGG1,
OR11A1, OR14A16, OR2T8, OR52N2, OR8D4, OR9H1, OTP, OTUB2, OVCH1, PAGE4, PAX5, PCDH8, PCDHAC2, PCDHGA11, PCDHGA4, PDE6A, PGAM2, PLCD4, PLEC, PMP2, POLL, POLR1B, PROZ, PRPF39, PRPF40B,
PRR29, PRRT1B, PSCA, QRFPR, RASGRP4, RAX, RGL4, RNF41, RSPH10B, RTL9, RTP4, S100B, SAFB, SAPCD2, SCT, SDSL, SELPLG, SERINC4, SERTAD4, SGCA, SGK2, SIM1, SIX1, SLC25A45, SLC36A2,
SLC5A1, SLC5A8, SMARCAL1, SMURF2, SOX30, SPAG6, SPDYE11, SPEF2, SQOR, SRL, SYTL5, TCN1, TEDC1, TEX13B, TF, THPO, THSD8, TIGD6, TM4SF19, TMEM151A, TMEM191B, TMEM238L, TMEM72, TMEM86A, TMIGD2,
TMOD4, TMT1B, TNFSF10, TRIM54, TRPM2, TRPV3, TSHZ1, UBXN4, WNT3A, XKR9, YIPF7, ZBED6, ZDHHC18, ZMYM6, ZNF396, ZNF518A, ZNF541, ZNF7, ZNF703, ZNF99

Silenced gene: CASKIN1
